Daptomycin_HS-578T
Homo sapiens, Harmonizome dataset Tahoe Therapeutics Tahoe 100M Perturbation Atlas

Daptomycin perturbation in HS-578T cell line (Tahoe Therapeutics)

Set type: drug perturbation
Association: gene-drug perturbation associations by differential expression of gene following drug perturbation
Measurement: gene expression by RNA-seq

Increased expression (100):
- SERPINE1 (serpin family E member 1)
- IGFBP3 (insulin like growth factor binding protein 3)
- TRIO (trio Rho guanine nucleotide exchange factor)
- SPARC (secreted protein acidic and cysteine rich)
- CXCL8 (C-X-C motif chemokine ligand 8)
- MYH9 (myosin heavy chain 9)
- PLOD2 (procollagen-lysine,2-oxoglutarate 5-dioxygenase 2)
- HSP90B1 (heat shock protein 90 beta family member 1)
- HSPA5 (heat shock protein family A (Hsp70) member 5)
- ATP13A3 (ATPase 13A3)
- TPM4 (tropomyosin 4)
- EEF2 (eukaryotic translation elongation factor 2)
- COL6A3 (collagen type VI alpha 3 chain)
- ADAMTS6 (ADAM metallopeptidase with thrombospondin type 1 motif 6)
- RBMS3 (RNA binding motif single stranded interacting protein 3)
- SPOCK1 (SPARC (osteonectin), cwcv and kazal like domains proteoglycan 1)
- FN1 (fibronectin 1)
- SAMD4A (sterile alpha motif domain containing 4A)
- CALD1 (caldesmon 1)
- SPTBN1 (spectrin beta, non-erythrocytic 1)
- NPM1 (nucleophosmin 1)
- CADM1 (cell adhesion molecule 1)
- CALR (calreticulin)
- HSP90AA1 (heat shock protein 90 alpha family class A member 1)
- GOLGA4 (golgin A4)
- ANKRD11 (ankyrin repeat domain 11)
- CDH13 (cadherin 13)
- FLNA (filamin A)
- GBE1 (1,4-alpha-glucan branching enzyme 1)
- ADM (adrenomedullin)
- ELL2 (elongation factor for RNA polymerase II 2)
- FMNL2 (formin like 2)
- LOX (lysyl oxidase)
- HSP90AB1 (heat shock protein 90 alpha family class B member 1)
- NAMPT (nicotinamide phosphoribosyltransferase)
- HYCC1 (hyccin PI4KA lipid kinase complex subunit 1)
- INHBA (inhibin subunit beta A)
- NAV2 (neuron navigator 2)
- BNIP3L (BCL2 interacting protein 3 like)
- DST (dystonin)
- AKAP12 (A-kinase anchoring protein 12)
- ZNF292 (zinc finger protein 292)
- UBC (ubiquitin C)
- FGFR1 (fibroblast growth factor receptor 1)
- ZFAND3 (zinc finger AN1-type containing 3)
- DOCK5 (dedicator of cytokinesis 5)
- RASA2 (RAS p21 protein activator 2)
- PRELID2 (PRELI domain containing 2)
- CALU (calumenin)
- PTK2 (protein tyrosine kinase 2)
- UAP1 (UDP-N-acetylglucosamine pyrophosphorylase 1)
- ASAP1 (ArfGAP with SH3 domain, ankyrin repeat and PH domain 1)
- CCNL1 (cyclin L1)
- SRRM2 (serine/arginine repetitive matrix 2)
- MYO10 (myosin X)
- CRIM1 (cysteine rich transmembrane BMP regulator 1)
- NEDD4L (NEDD4 like E3 ubiquitin protein ligase)
- HSPA9 (heat shock protein family A (Hsp70) member 9)
- SPAG9 (sperm associated antigen 9)
- KDM3A (lysine demethylase 3A)
- HYOU1 (hypoxia up-regulated 1)
- LPP (LIM domain containing preferred translocation partner in lipoma)
- RPS6 (ribosomal protein S6)
- QKI (QKI, KH domain containing RNA binding)
- COG5 (component of oligomeric golgi complex 5)
- EIF3A (eukaryotic translation initiation factor 3 subunit A)
- PLEC (plectin)
- RUNX1 (RUNX family transcription factor 1)
- DYNC1H1 (dynein cytoplasmic 1 heavy chain 1)
- CALM2 (calmodulin 2)
- MRTFA (myocardin related transcription factor A)
- OGA (O-GlcNAcase)
- ACTG1 (actin gamma 1)
- RPL3 (ribosomal protein L3)
- UGCG (UDP-glucose ceramide glucosyltransferase)
- CREB5 (cAMP responsive element binding protein 5)
- SLTM (SAFB like transcription modulator)
- KIRREL3 (kirre like nephrin family adhesion molecule 3)
- KMT2C (lysine methyltransferase 2C)
- CLINT1 (clathrin interactor 1)
- RAB8B (RAB8B, member RAS oncogene family)
- ITGA5 (integrin subunit alpha 5)
- TFG (trafficking from ER to golgi regulator)
- CANX (calnexin)
- HIVEP2 (HIVEP zinc finger 2)
- PDE8A (phosphodiesterase 8A)
- ZFC3H1 (zinc finger C3H1-type containing)
- TNKS (tankyrase)
- COL4A1 (collagen type IV alpha 1 chain)
- CEMIP (cell migration inducing hyaluronidase 1)
- FLNB (filamin B)
- HELZ (helicase with zinc finger)
- HNRNPM (heterogeneous nuclear ribonucleoprotein M)
- SRGAP1 (SLIT-ROBO Rho GTPase activating protein 1)
- USP3 (ubiquitin specific peptidase 3)
- ITGB1 (integrin subunit beta 1)
- MYO1B (myosin IB)
- DLC1 (DLC1 Rho GTPase activating protein)
- WAC (WW domain containing adaptor with coiled-coil)
- GPRC5A (G protein-coupled receptor class C group 5 member A)

Decreased expression (100):
- GAPDH (glyceraldehyde-3-phosphate dehydrogenase)
- COL1A1 (collagen type I alpha 1 chain)
- MT2A (metallothionein 2A)
- CD44 (CD44 molecule (IN blood group))
- NKAIN3 (sodium/potassium transporting ATPase interacting 3)
- PSD3 (pleckstrin and Sec7 domain containing 3)
- VIM (vimentin)
- WWTR1 (WW domain containing transcription regulator 1)
- TMSB10 (thymosin beta 10)
- LDHA (lactate dehydrogenase A)
- DPYD (dihydropyrimidine dehydrogenase)
- GLIS3 (GLIS family zinc finger 3)
- MARCKS (myristoylated alanine rich protein kinase C substrate)
- TFPI (tissue factor pathway inhibitor)
- SDC2 (syndecan 2)
- SEMA5A (semaphorin 5A)
- MBNL1 (muscleblind like splicing regulator 1)
- ECE1 (endothelin converting enzyme 1)
- ZBTB20 (zinc finger and BTB domain containing 20)
- NDRG1 (N-myc downstream regulated 1)
- EGR1 (early growth response 1)
- HLA-B (major histocompatibility complex, class I, B)
- TGFBI (transforming growth factor beta induced)
- FTL (ferritin light chain)
- LOC112694756 (uncharaterized LOC112694756)
- ASPH (aspartate beta-hydroxylase)
- LGALS1 (galectin 1)
- EDIL3 (EGF like and discoidin domains 3)
- TRPS1 (transcriptional repressor GATA binding 1)
- RPL35A (ribosomal protein L35a)
- HAS2 (hyaluronan synthase 2)
- LTBP1 (latent transforming growth factor beta binding protein 1)
- PDE4D (phosphodiesterase 4D)
- FBN1 (fibrillin 1)
- P4HB (prolyl 4-hydroxylase subunit beta)
- NRP1 (neuropilin 1)
- PDE3A (phosphodiesterase 3A)
- PHLDA1 (pleckstrin homology like domain family A member 1)
- TUBB (tubulin beta class I)
- TIMP1 (TIMP metallopeptidase inhibitor 1)
- IFI6 (interferon alpha inducible protein 6)
- CALM1 (calmodulin 1)
- HMGA2 (high mobility group AT-hook 2)
- DPYSL3 (dihydropyrimidinase like 3)
- MTSS1 (MTSS I-BAR domain containing 1)
- TUBA1B (tubulin alpha 1b)
- RIGI (RNA sensor RIG-I)
- FTH1 (ferritin heavy chain 1)
- PALLD (palladin, cytoskeletal associated protein)
- SLC4A7 (solute carrier family 4 member 7)
- MYADM (myeloid associated differentiation marker)
- ANKH (ANKH inorganic pyrophosphate transport regulator)
- ANKRD28 (ankyrin repeat domain 28)
- MT1X (metallothionein 1X)
- CPQ (carboxypeptidase Q)
- HMGA1 (high mobility group AT-hook 1)
- NAV1 (neuron navigator 1)
- SMAD3 (SMAD family member 3)
- ZSWIM6 (zinc finger SWIM-type containing 6)
- DUSP6 (dual specificity phosphatase 6)
- FAM20C (FAM20C golgi associated secretory pathway kinase)
- PARP14 (poly(ADP-ribose) polymerase family member 14)
- NFATC2 (nuclear factor of activated T cells 2)
- EBF1 (EBF transcription factor 1)
- TAPBP (TAP binding protein)
- LIMS1 (LIM zinc finger domain containing 1)
- LOXL2 (lysyl oxidase like 2)
- B2M (beta-2-microglobulin)
- JAG1 (jagged canonical Notch ligand 1)
- HLA-A (major histocompatibility complex, class I, A)
- ITPR1 (inositol 1,4,5-trisphosphate receptor type 1)
- NREP (neuronal regeneration related protein)
- JAK2 (Janus kinase 2)
- MX2 (MX dynamin like GTPase 2)
- COL6A1 (collagen type VI alpha 1 chain)
- TAGLN2 (transgelin 2)
- CYB5R3 (cytochrome b5 reductase 3)
- VCL (vinculin)
- SVIL (supervillin)
- ZEB2 (zinc finger E-box binding homeobox 2)
- ANTXR2 (ANTXR cell adhesion molecule 2)
- PKM (pyruvate kinase M1/2)
- VEGFA (vascular endothelial growth factor A)
- RPLP1 (ribosomal protein lateral stalk subunit P1)
- ANKRD12 (ankyrin repeat domain 12)
- S100A6 (S100 calcium binding protein A6)
- LMAN1 (lectin, mannose binding 1)
- EXT1 (exostosin glycosyltransferase 1)
- ITGA3 (integrin subunit alpha 3)
- MAP4K4 (mitogen-activated protein kinase kinase kinase kinase 4)
- AOPEP (aminopeptidase O (putative))
- SPDYA (speedy/RINGO cell cycle regulator family member A)
- LHFPL2 (LHFPL tetraspan subfamily member 2)
- IFITM3 (interferon induced transmembrane protein 3)
- PGK1 (phosphoglycerate kinase 1)
- NFKBIZ (NFKB inhibitor zeta)
- ZC3HAV1 (zinc finger CCCH-type containing, antiviral 1)
- ANXA2 (annexin A2)
- LAMC1 (laminin subunit gamma 1)
- RPL36 (ribosomal protein L36)
